CHCHD3 (DataSet_04_003)
Homo sapiens, KnockTF

Method: differential expression after knockdown or knockout of a transcription factor or cofactor; direction is not given

Most changed genes, in the source's order (499):
BCL11A, TMEM132A, SLC8A2, POPDC2, TMEM106A, CLEC4M, FBN3, AGBL2, SMAD9, TMPRSS11B, ELAVL3, NINL, SRPX2, PLA2G4A, ZNF516, EYS, CBLN1, ACSM2B, CNTNAP4, HIVEP2, MOGAT3, A2M, LINC03124, ADCY2, MOV10L1,
ANGPTL6, CYTH4, HOXC13, FCGBP, PADI4, ZNF470, SAMD11, ABCG4, NPR3, AGAP2, ARK2C, MPZL2, DISP2, ARHGEF17, MCTP1, ENTPD8, KCNQ5, WFS1, IFIT2, EMILIN1, MARVELD3, BRSK2, PALM2AKAP2, DUOX2, TDRD6,
MYT1, IGF2, DNAAF11, LRRC32, IL7R, FRMD4B, MUSTN1, MASP2, TG, SH3RF2, PLXDC1, FGF7P6, MYCT1, TMTC1, DOCK5, SGCB, DPYD, EDA, TMEM92, LTBP2, CACNA2D4, MGAT4A, MYO3A, MTUS1, GIMAP6,
TMPRSS15, HPD, DZIP1L, SLC25A34, SLC26A9, UCP3, CASC2, ZFP2, TCF24, FER1L4, ALDH7A1, APOA4, SCNN1D, ACP3, PIK3R5, ADCY9, PLA2G4C, TNFRSF11A, SYNE1, TBC1D30, CDK14, IL33R, ADAMTS17, VASH2, DNAI4,
KLHDC7B, LOC440028, GDAP1, ABCA9, CILP2, ITGA2, COL5A2, AKAP4, SH3RF1, WWTR1, OR52A1, ROPN1L, PYROXD2, SEMA3G, TMPRSS9, FOXD4L1, ZNF286B, CLU, SCUBE2, DPEP1, ABCA4, DGKI, KISS1R, RAB33A, TDRD9,
GALNT3, CNGA4, SEMA3E, PDZD7, BACE2, CPNE9, RASL10B, H2AC19, GNGT1, GNAT2, TXK, NPM2, ZNF221, ZP1, SLFN11, STRC, EPB41L4A, SH3BP4, DNAH10, FMN2, DBIL5P, IER5L, CSGALNACT1, OLAH, RBMS2,
ADARB1, SLAMF7, ARHGEF5, KLHL4, RHOU, SORL1, MYO10, IGFBP3, GFI1, NPY1R, TUB, ZNF483, C3orf70, CLDN4, MGC16275, CT45A1, THBS4, FPGT-TNNI3K, B4GALT6, CDHR3, FREY1, RASGEF1B, SPAG17, ART3, ZNF709,
NRCAM, ZNF648, SELENOV, BARD1, H1-0, ITGAL, IGLON5, KIF1A, ALPL, CLDND2, ATP8A1, DUSP6, CDH18, DDAH1, TMEM229B, PRDM11, NKD2, FLJ44511, DPPA4, ADAMTS10, FMO5, CXCL16, CCNP, PRR5L, CKAP4,
RBM44, KIF19, SYN1, PLPP5, PPP1R3F, POF1B, ALDH3B1, FUT3, USP13, COL5A3, PLA2G2D, NKD1, GPR174, PTX3, COX7B2, PDGFRB, GREB1, TAS2R46, SIPA1L2, TNNC1, GABRA2, SNORA71B, ABCC2, LAMA4, ADAM20,
MAFA, GRAMD1B, TIMP2, HNF4A, DMRT1, FNDC7, ADAMTS16, LAT2, TGFB1I1, ABLIM3, DNAJC22, SSX2, RPS2P32, TRPV5, PI15, AFF2, SOX7, C6orf132, BIK, IL2RB, FGG, LOC400685, LSP1, PAOX, PGAP1,
KCNA7, RAB9B, TCF7L1, ADAMTS9, CXCL5, TMEM232, JAKMIP3, TOX, GRK5, CR1, PCDHGA1, MIR130B, CYP21A2, CT47A1, SLAMF6, MYO1A, JAG1, ODAD3, MORC1, TCEAL5, TSPAN15, KCNG1, CNTNAP2, ESR1, CCDC157,
CDH23, UGT2A1, PKHD1L1, XAGE1B, HPX, FAM151B, CD274, GJA1, SATB1, SPATA21, AOX1, IGFBP6, ZNF660, NMRAL2P, LIN28A, ZGLP1, CALCR, ARHGEF10L, ETV2, ESPNL, C20orf144, PSD3, LCNL1, TMEM145, MAGEC3,
TULP2, ZCWPW2, EPS8, CCDC148, SLC16A13, CDH12, MRPL30, SLC38A3, SLC4A5, LOC440173, GRIK5, ADAMTS13, ZNF362, SUN3, PPP3CA-DT, INSRR, LAMC3, NKAIN1, CALD1, TKTL2, FRMD1, ARMCX2, CRIPTO, GFAP, SHC2,
AEBP1, MYBPHL, POLN, ARHGEF9, PHYHD1, CARMIL3, RPH3AL, ESRP1, VNN2, TRIM15, ARL6, ABLIM1, MMRN2, PGPEP1L, PPP1R3C, IL21R, SLC4A11, SIPA1L3, PLSCR2, SH3D19, GBX2, CXXC1P1, COL4A6, CAV1, RAB34,
FAAH, SLC26A7, TYROBP, KIRREL2, PIK3C2B, CYP19A1, CCDC154, CROCCP3, TMC4, ACACB, SLC14A1, PURG, LY96, CLDN6, ZC3H11D, HOXD8, IL18R1, C9orf43, ENKUR, CFI, PRF1, GPC1, CELA2B, FOXG1, CHCHD3,
TNS4, ZNF492, TEX13A, FSTL4, THSD1, RAB15, GFRA3, LOC100133091, NCF4, H3C13, RPGRIP1, CFAP92, SDC1, ASCL1, GRIP2, SLC24A2, ZNF461, TBXAS1, SLC4A3, QRICH2, EVI5L, SMAD1, ABCC13, HCK, PSTPIP1,
SLC30A8, NMUR1, ARHGAP23, SSX2B, KLHL10, SYNM, AKR7L, IGSF1, TSPAN6, SIGLEC8, SHC4, PRDM16, FRZB, SFN, AP1M2, FHIP1A, LDB2, ADAM32, TMEM187, ADORA2A, MMAA, CUBN, CACNA1H, NR3C2, CES1P1,
ZNF543, CPA2, PLSCR4, TEF, CDKL5, FAM86B1, SLAIN1, DMRTB1, PTPN22, TIGD3, ZNF546, GZMB, SLC23A1, CEACAM22P, PCDH9, KCND2, IQCH, CACNA1G, PLXNA2, ATP8B1, DSP, SEC14L2, GRIN3B, KLHL29, XG,
SOX4, PRKCG, KLK10, GUCY2D, DAGLA, NACAD, ERMN, GABBR2, DDX60, MYOF, CELF6, PLEKHA6, MYLK4, PDLIM3, TSPAN18, GPR153, LRRC36, PDE9A, ADCY1, AQP7, SLC18A2, SCN3B, RIC3, KIF5C, XIRP1,
TIGD4, MYRIP, DCDC1, PLEKHG5, ZCCHC12, UBE2C, LMTK1, IZUMO1, MAGI2, TRIM40, PCDHA1, DTNB, PLEKHG6, FOSL2, NOTCH2, DYNC1I1, FBXL16, CLUL1, HSH2D, ZNF414, FAM47E, FILIP1, DLX4, TBX3
